Organism: Homo sapiens
Source: Harmonizome dataset Tahoe Therapeutics Tahoe 100M Perturbation Atlas
Set type: drug perturbation
Association: gene-drug perturbation associations by differential expression of gene following drug perturbation
Measurement: gene expression by RNA-seq

Increased expression (100):
- SERPINE1 (serpin family E member 1)
- SEPTIN9 (septin 9)
- KCNMA1 (potassium calcium-activated channel subfamily M alpha 1)
- UACA (uveal autoantigen with coiled-coil domains and ankyrin repeats)
- PABPC1 (poly(A) binding protein cytoplasmic 1)
- HNRNPA2B1 (heterogeneous nuclear ribonucleoprotein A2/B1)
- HMGA1 (high mobility group AT-hook 1)
- ACTN4 (actinin alpha 4)
- MT2A (metallothionein 2A)
- CDK19 (cyclin dependent kinase 19)
- MSN (moesin)
- FOSL1 (FOS like 1, AP-1 transcription factor subunit)
- AFAP1 (actin filament associated protein 1)
- EEPD1 (endonuclease/exonuclease/phosphatase family domain containing 1)
- EGFR (epidermal growth factor receptor)
- RPS12 (ribosomal protein S12)
- RPS3 (ribosomal protein S3)
- CMIP (c-Maf inducing protein)
- GPRC5A (G protein-coupled receptor class C group 5 member A)
- RPLP2 (ribosomal protein lateral stalk subunit P2)
- ZNF292 (zinc finger protein 292)
- MYH9 (myosin heavy chain 9)
- EEF1A1 (eukaryotic translation elongation factor 1 alpha 1)
- RPL37A (ribosomal protein L37a)
- AKT2 (AKT serine/threonine kinase 2)
- SDK1 (sidekick cell adhesion molecule 1)
- RPS8 (ribosomal protein S8)
- PRELID2 (PRELI domain containing 2)
- RPL36A (ribosomal protein L36a)
- EEF1G (eukaryotic translation elongation factor 1 gamma)
- ZNF146 (zinc finger protein 146)
- NCOR2 (nuclear receptor corepressor 2)
- YEATS2 (YEATS domain containing 2)
- AGAP1 (ArfGAP with GTPase domain, ankyrin repeat and PH domain 1)
- HNRNPA1 (heterogeneous nuclear ribonucleoprotein A1)
- ATXN1 (ataxin 1)
- RPS13 (ribosomal protein S13)
- PFN1 (profilin 1)
- MCL1 (MCL1 apoptosis regulator, BCL2 family member)
- TPM3 (tropomyosin 3)
- STC2 (stanniocalcin 2)
- WSB1 (WD repeat and SOCS box containing 1)
- RPL21 (ribosomal protein L21)
- RPL23 (ribosomal protein L23)
- ANGPTL4 (angiopoietin like 4)
- KTN1 (kinectin 1)
- RPL13A (ribosomal protein L13a)
- PDE10A (phosphodiesterase 10A)
- ASAP2 (ArfGAP with SH3 domain, ankyrin repeat and PH domain 2)
- SUPT5H (SPT5 homolog, DSIF elongation factor subunit)
- ANLN (anillin, actin binding protein)
- DNAJC5 (DnaJ heat shock protein family (Hsp40) member C5)
- GOLT1A (golgi transport 1A)
- RPS16 (ribosomal protein S16)
- MTHFD2 (methylenetetrahydrofolate dehydrogenase (NADP+ dependent) 2, methenyltetrahydrofolate cyclohydrolase)
- ITPR2 (inositol 1,4,5-trisphosphate receptor type 2)
- RPS29 (ribosomal protein S29)
- HM13 (histocompatibility minor 13)
- PCBP2 (poly(rC) binding protein 2)
- SP3 (Sp3 transcription factor)
- GSE1 (Gse1 coiled-coil protein)
- TNIP1 (TNFAIP3 interacting protein 1)
- RNF220 (ring finger protein 220)
- ERGIC1 (endoplasmic reticulum-golgi intermediate compartment 1)
- SRSF11 (serine and arginine rich splicing factor 11)
- RPL7 (ribosomal protein L7)
- COL18A1 (collagen type XVIII alpha 1 chain)
- GANAB (glucosidase II alpha subunit)
- RNASE1 (ribonuclease A family member 1, pancreatic)
- SLC25A37 (solute carrier family 25 member 37)
- ITPR3 (inositol 1,4,5-trisphosphate receptor type 3)
- NACA (nascent polypeptide associated complex subunit alpha)
- ZNF84 (zinc finger protein 84)
- SBF2 (SET binding factor 2)
- HSPG2 (heparan sulfate proteoglycan 2)
- RPL5 (ribosomal protein L5)
- HNRNPF (heterogeneous nuclear ribonucleoprotein F)
- RPS15A (ribosomal protein S15a)
- DDIT4 (DNA damage inducible transcript 4)
- ANKRD36 (ankyrin repeat domain 36)
- PXDN (peroxidasin)
- RPL9 (ribosomal protein L9)
- TPM2 (tropomyosin 2)
- RPL3 (ribosomal protein L3)
- STEAP3 (STEAP3 metalloreductase)
- CEP170 (centrosomal protein 170)
- CEP70 (centrosomal protein 70)
- GPBP1L1 (GC-rich promoter binding protein 1 like 1)
- FLNB (filamin B)
- P4HB (prolyl 4-hydroxylase subunit beta)
- NFE2L1 (NFE2 like bZIP transcription factor 1)
- TRA2B (transformer 2 beta homolog)
- DNAJB6 (DnaJ heat shock protein family (Hsp40) member B6)
- CTBP2 (C-terminal binding protein 2)
- RPL17-C18orf32 (RPL17-C18orf32 readthrough)
- SLCO4A1 (solute carrier organic anion transporter family member 4A1)
- HSPA9 (heat shock protein family A (Hsp70) member 9)
- AFDN (afadin, adherens junction formation factor)
- SHB (SH2 domain containing adaptor protein B)
- CRIM1 (cysteine rich transmembrane BMP regulator 1)

Decreased expression (100):
VCL, SCD, VIM, GAPDH, AHNAK, LOC112694756, CD44, ANXA2, TMSB10, HSPA5, RPLP1, ITGB1, RPLP0, FTH1, FTL, CANX, HSP90B1, IPO7, ARL6IP1, RAP1B, PDIA3, MED29, MATR3, WWTR1, RAB7A,
TMEM123, YWHAZ, AHNAK2, MORF4L2, VDAC1, APP, SQSTM1, NF1, SPAG9, SEMA4B, SFTPA2, GNB1, OSMR, HDLBP, ELL2, ZC3H11A, ZSWIM6, NFE2L2, SEPTIN7, RPL4, ITGAV, KDM3A, CARD18, RPS24, ARIH1,
BIRC3, JMJD1C, HSPD1, NPM1, PJA2, RAB10, GNAS, SMURF2, PSMC4, SLC7A11, HNRNPC, THOC2, RSL1D1, TAX1BP1, JUN, RPS5, RAD21, ASNS, RASAL2, SPRED2, IQGAP1, SLC4A7, ZFP36, RTN4, EIF2AK1,
ADGRG6, ZFAND3, HSP90AB1, GARS1, INTS6, EIF4G3, DNAH14, ERRFI1, PDLIM5, LARS1, XRCC5, ERBIN, CD164, ZNF644, LOC102724023, RTN3, ERO1A, EGR1, IARS1, ITGA3, KMT2A, TAOK1, BZW1, EXT1, EIF4G2

Set: Almonertinib (mesylate)_PANC-1
Almonertinib (mesylate) perturbation in PANC-1 cell line (Tahoe Therapeutics)
